Organism: Homo sapiens
Source: Enrichr library LINCS L1000 Chem Pert
Set type: genes differentially expressed after treatment with a drug or compound
Resource: https://clue.io/

Up-regulated or higher (94):
- KNG1 (kininogen 1)
- PVALB (parvalbumin)
- LUM (lumican)
- COL4A3 (collagen type IV alpha 3 chain)
- NEU2 (neuraminidase 2)
- ANGEL2 (angel homolog 2)
- CBX6 (chromobox 6)
- CYP2W1 (cytochrome P450 family 2 subfamily W member 1)
- TNK2 (tyrosine kinase non receptor 2)
- ZNF586 (zinc finger protein 586)
- PRR14 (proline rich 14)
- ANXA2P1 (annexin A2 pseudogene 1)
- AURKA (aurora kinase A)
- PLPBP (pyridoxal phosphate binding protein)
- PHC1 (polyhomeotic homolog 1)
- ZWILCH (zwilch kinetochore protein)
- IGHM (immunoglobulin heavy constant mu)
- HSP90B1 (heat shock protein 90 beta family member 1)
- PPP1R14B (protein phosphatase 1 regulatory inhibitor subunit 14B)
- MELK (maternal embryonic leucine zipper kinase)
- ACTL7A (actin like 7A)
- NRTN (neurturin)
- PCMT1 (protein-L-isoaspartate (D-aspartate) O-methyltransferase)
- SOX11 (SRY-box transcription factor 11)
- CCDC81 (coiled-coil domain containing 81)
- TBC1D1 (TBC1 domain family member 1)
- DICER1 (dicer 1, ribonuclease III)
- RRN3 (RNA polymerase I transcription factor RRN3)
- ACAA2 (acetyl-CoA acyltransferase 2)
- ASRGL1 (asparaginase and isoaspartyl peptidase 1)
- LINC00472 (long independently transcribed non-coding RNA 472)
- ATP6V0E1 (ATPase H+ transporting V0 subunit e1)
- COPS8 (COP9 signalosome subunit 8)
- AQP1 (aquaporin 1 (Colton blood group))
- BLOC1S1 (biogenesis of lysosomal organelles complex 1 subunit 1)
- CD163 (CD163 molecule)
- ASCL1 (achaete-scute family bHLH transcription factor 1)
- ABCD3 (ATP binding cassette subfamily D member 3)
- NPAS2 (neuronal PAS domain protein 2)
- DNPH1 (2'-deoxynucleoside 5'-phosphate N-hydrolase 1)
- HSPH1 (heat shock protein family H (Hsp110) member 1)
- JUN (Jun proto-oncogene, AP-1 transcription factor subunit)
- PTK2B (protein tyrosine kinase 2 beta)
- EPOR (erythropoietin receptor)
- ZKSCAN4 (zinc finger with KRAB and SCAN domains 4)
- MYRF (myelin regulatory factor)
- OGFOD2 (2-oxoglutarate and iron dependent oxygenase domain containing 2)
- NRSN2 (neurensin 2)
- XK (X-linked Kx blood group antigen, Kell and VPS13A binding protein)
- NTRK2 (neurotrophic receptor tyrosine kinase 2)
- NR1H2 (nuclear receptor subfamily 1 group H member 2)
- HESX1 (HESX homeobox 1)
- ADH5 (alcohol dehydrogenase 5 (class III), chi polypeptide)
- ABR (ABR activator of RhoGEF and GTPase)
- TRIM13 (tripartite motif containing 13)
- NR2E3 (nuclear receptor subfamily 2 group E member 3)
- DMAC2 (distal membrane arm assembly component 2)
- PROM1 (prominin 1)
- TAF6 (TATA-box binding protein associated factor 6)
- DPY19L2P2 (DPY19L2 pseudogene 2)
- IPPK (inositol-pentakisphosphate 2-kinase)
- GJD2 (gap junction protein delta 2)
- HHEX (hematopoietically expressed homeobox)
- TCF12 (transcription factor 12)
- HNRNPA3 (heterogeneous nuclear ribonucleoprotein A3)
- AGTR2 (angiotensin II receptor type 2)
- POU4F2 (POU class 4 homeobox 2)
- ABCA5 (ATP binding cassette subfamily A member 5)
- SLC27A3 (solute carrier family 27 member 3)
- KHDRBS1 (KH RNA binding domain containing, signal transduction associated 1)
- TJP1 (tight junction protein 1)
- TAF4 (TATA-box binding protein associated factor 4)
- ATP6V0A1 (ATPase H+ transporting V0 subunit a1)
- SMYD3 (SET and MYND domain containing 3)
- NPHP4 (nephrocystin 4)
- PVR (PVR cell adhesion molecule)
- CDH15 (cadherin 15)
- CREBBP (CREB binding lysine acetyltransferase)
- MPZL1 (myelin protein zero like 1)
- DPYD (dihydropyrimidine dehydrogenase)
- DGCR11 (DiGeorge syndrome critical region gene 11)
- TM4SF1 (transmembrane 4 L six family member 1)
- GRID2 (glutamate ionotropic receptor delta type subunit 2)
- MTCL1 (microtubule crosslinking factor 1)
- NOX1 (NADPH oxidase 1)
- CNPY3 (canopy FGF signaling regulator 3)
- CALCRL (calcitonin receptor like receptor)
- SFRP1 (secreted frizzled related protein 1)
- PPP2R5D (protein phosphatase 2 regulatory subunit B'delta)
- PRB1 (proline rich protein BstNI subfamily 1)
- ANXA2P2 (annexin A2 pseudogene 2)
- AP3S2 (adaptor related protein complex 3 subunit sigma 2)
- HOMER2 (homer scaffold protein 2)
- IL22RA1 (interleukin 22 receptor subunit alpha 1)

Down-regulated or lower (31):
- COG7 (component of oligomeric golgi complex 7)
- NPC1 (NPC intracellular cholesterol transporter 1)
- FNDC3A (fibronectin type III domain containing 3A)
- CEP57 (centrosomal protein 57)
- DOCK6 (dedicator of cytokinesis 6)
- SCP2 (sterol carrier protein 2)
- BMP15 (bone morphogenetic protein 15)
- CDK6 (cyclin dependent kinase 6)
- CDK16 (cyclin dependent kinase 16)
- FKBP4 (FKBP prolyl isomerase 4)
- ADM2 (adrenomedullin 2)
- KRT31 (keratin 31)
- BBS4 (Bardet-Biedl syndrome 4)
- ERVMER34-1 (endogenous retrovirus group MER34 member 1, envelope)
- AFM (afamin)
- LMO4 (LIM domain only 4)
- LPGAT1 (lysophosphatidylglycerol acyltransferase 1)
- KCNK10 (potassium two pore domain channel subfamily K member 10)
- CENPM (centromere protein M)
- BMP7 (bone morphogenetic protein 7)
- FBN1 (fibrillin 1)
- CD24 (CD24 molecule)
- PRY (PTPN13 like Y-linked)
- ACTL8 (actin like 8)
- ATP2B2 (ATPase plasma membrane Ca2+ transporting 2)
- FBXW10B (F-box and WD repeat domain containing 10B)
- NIT1 (nitrilase 1)
- ANO10 (anoctamin 10)
- KAT7 (lysine acetyltransferase 7)
- RMC1 (regulator of MON1-CCZ1)
- EPB41L2 (erythrocyte membrane protein band 4.1 like 2)

Gene set: CPC006 U937 6H-tl hras26 brd-k01877528-10.0
